Organism: Homo sapiens
Source: Enrichr library LINCS L1000 Chem Pert
Set type: genes differentially expressed after treatment with a drug or compound
Resource: https://clue.io/

Up-regulated or higher (80):
- AASS (aminoadipate-semialdehyde synthase)
- PTPRF (protein tyrosine phosphatase receptor type F)
- KDM4A (lysine demethylase 4A)
- ZKSCAN5 (zinc finger with KRAB and SCAN domains 5)
- OGFOD3 (2-oxoglutarate and iron dependent oxygenase domain containing 3)
- MOCS2 (molybdenum cofactor synthesis 2)
- PPFIBP2 (PPFIB scaffold protein 2)
- HNF4G (hepatocyte nuclear factor 4 gamma)
- CTDP1 (CTD phosphatase 1)
- TOX4 (TOX high mobility group box family member 4)
- MELK (maternal embryonic leucine zipper kinase)
- ASAP2 (ArfGAP with SH3 domain, ankyrin repeat and PH domain 2)
- CXCL8 (C-X-C motif chemokine ligand 8)
- ITCH (itchy E3 ubiquitin protein ligase)
- HSP90B1 (heat shock protein 90 beta family member 1)
- CALU (calumenin)
- PPIA (peptidylprolyl isomerase A)
- ADD3 (adducin 3)
- PDE4DIP (phosphodiesterase 4D interacting protein)
- FOXC2 (forkhead box C2)
- SLC35A1 (solute carrier family 35 member A1)
- UTP14A (UTP14A small subunit processome component)
- AP2S1 (adaptor related protein complex 2 subunit sigma 1)
- CHMP4A (charged multivesicular body protein 4A)
- NR0B2 (nuclear receptor subfamily 0 group B member 2)
- MPP3 (MAGUK p55 scaffold protein 3)
- CYLD (CYLD lysine 63 deubiquitinase)
- SUB1 (SUB1 regulator of transcription)
- CCL25 (C-C motif chemokine ligand 25)
- PRCP (prolylcarboxypeptidase)
- APOE (apolipoprotein E)
- PTK2B (protein tyrosine kinase 2 beta)
- KIF18B (kinesin family member 18B)
- ETV2 (ETS variant transcription factor 2)
- HAUS5 (HAUS augmin like complex subunit 5)
- UBE2C (ubiquitin conjugating enzyme E2 C)
- TANC2 (tetratricopeptide repeat, ankyrin repeat and coiled-coil containing 2)
- OGT (O-linked N-acetylglucosamine (GlcNAc) transferase)
- NR0B1 (nuclear receptor subfamily 0 group B member 1)
- ADH5 (alcohol dehydrogenase 5 (class III), chi polypeptide)
- TLCD3A (TLC domain containing 3A)
- AURKA (aurora kinase A)
- ANKRD36BP2 (ankyrin repeat domain 36B pseudogene 2)
- CAB39 (calcium binding protein 39)
- CHD8 (chromodomain helicase DNA binding protein 8)
- C11orf71 (chromosome 11 open reading frame 71)
- ABCD3 (ATP binding cassette subfamily D member 3)
- CEP104 (centrosomal protein 104)
- PTCRA (pre T cell antigen receptor alpha)
- DCTD (dCMP deaminase)
- SMYD3 (SET and MYND domain containing 3)
- ARHGAP33 (Rho GTPase activating protein 33)
- HEMK1 (HemK methyltransferase 1, mitochondrial release factors N(5)-glutamine)
- ITGBL1 (integrin subunit beta like 1)
- CCDC59 (coiled-coil domain containing 59)
- ELF5 (E74 like ETS transcription factor 5)
- GTF2E2 (general transcription factor IIE subunit 2)
- PLEKHA6 (pleckstrin homology domain containing A6)
- DYSF (dysferlin)
- SCYL3 (SCY1 like pseudokinase 3)
- PTPN21 (protein tyrosine phosphatase non-receptor type 21)
- LOX (lysyl oxidase)
- ITPK1 (inositol-tetrakisphosphate 1-kinase)
- PHGDH (phosphoglycerate dehydrogenase)
- BTD (biotinidase)
- ZNF586 (zinc finger protein 586)
- PSMA2 (proteasome 20S subunit alpha 2)
- COL4A3 (collagen type IV alpha 3 chain)
- CXXC1 (CXXC finger protein 1)
- KIF15 (kinesin family member 15)
- NOX4 (NADPH oxidase 4)
- HUS1 (HUS1 checkpoint clamp component)
- DDX28 (DEAD-box helicase 28)
- ADAMTS8 (ADAM metallopeptidase with thrombospondin type 1 motif 8)
- DICER1 (dicer 1, ribonuclease III)
- UBTD1 (ubiquitin domain containing 1)
- KLHL21 (kelch like family member 21)
- REG1CP (regenerating family member 1 gamma, pseudogene)
- FNBP1 (formin binding protein 1)
- RAMP2 (receptor activity modifying protein 2)

Down-regulated or lower (102):
ABCA6, ABCF3, ABI2, ADAM28, ADSL, AFF1, AK2, AKR1C1, AKT3, ALDH18A1, AP3S2, APMAP, AQP1, ARHGAP35, ARID5B, ASMT, ATP13A1, ATP2B1, ATP6V0E1, ATP6V1C1, ATP6V1D, ATXN10, BAIAP2L2, BAZ2B, BCKDHB,
BHLHE40, BICD2, C10orf95, CACNB1, CAPG, CAPNS1, CARMIL1, CASP10, CCDC106, CCDC15, CCDC33, CCHCR1, CCL19, CCL5, CD47, CDC14B, CDC5L, CDKN2D, CERS4, CHEK2, CLN5, CLUL1, COL19A1, COPB2, COPS8,
CPNE6, CRYZ, DENR, DHX9, DICER1, DOCK9, DPT, EFCAB11, EHMT1, EIF1AX, ENPP1, EPAS1, EVC, FAM149B1, FERMT2, FFAR2, FOXD2, FOXG1, G3BP2, GGCX, GUSBP11, HK2, HLA-DRA, HOOK1, IDUA,
IQGAP1, MAPKAPK2, MISP, MLN, NALF2, NPEPL1, NRIP1, OXA1L, PDLIM1, PGGHG, PKLR, PPID, PTPN13, RAB21, RECK, REEP4, SLC25A5, SMNDC1, SOX11, SPAG7, TGM4, TMEM230, VAV3, VCAN, WSB2,
XBP1, ZNF79

Gene set: CPC006 SW948 6H-parthenolide-20.0
